# Methotrexate_SNU-423

Organism: Homo sapiens
Source: Harmonizome dataset Tahoe Therapeutics Tahoe 100M Perturbation Atlas
Set type: drug perturbation
Association: gene-drug perturbation associations by differential expression of gene following drug perturbation
Measurement: gene expression by RNA-seq

Methotrexate perturbation in SNU-423 cell line (Tahoe Therapeutics)

Increased expression (100):
- VIM (vimentin)
- SOD2 (superoxide dismutase 2)
- SCD (stearoyl-CoA desaturase)
- PGK1 (phosphoglycerate kinase 1)
- TRIO (trio Rho guanine nucleotide exchange factor)
- AKAP12 (A-kinase anchoring protein 12)
- PCBP2 (poly(rC) binding protein 2)
- CADM1 (cell adhesion molecule 1)
- MYH9 (myosin heavy chain 9)
- EEF2 (eukaryotic translation elongation factor 2)
- KCNMA1 (potassium calcium-activated channel subfamily M alpha 1)
- FN1 (fibronectin 1)
- HSP90B1 (heat shock protein 90 beta family member 1)
- ABCA1 (ATP binding cassette subfamily A member 1)
- PDE10A (phosphodiesterase 10A)
- COL6A3 (collagen type VI alpha 3 chain)
- ADM (adrenomedullin)
- HSP90AB1 (heat shock protein 90 alpha family class B member 1)
- IGFN1 (immunoglobulin like and fibronectin type III domain containing 1)
- VCAN (versican)
- P4HA2 (prolyl 4-hydroxylase subunit alpha 2)
- KDM3A (lysine demethylase 3A)
- AHNAK (AHNAK nucleoprotein)
- FRMPD4 (FERM and PDZ domain containing 4)
- PLIN2 (perilipin 2)
- IGFBP3 (insulin like growth factor binding protein 3)
- GRIN2A (glutamate ionotropic receptor NMDA type subunit 2A)
- RPS18 (ribosomal protein S18)
- ZMIZ1 (zinc finger MIZ-type containing 1)
- HLA-A (major histocompatibility complex, class I, A)
- HSPA5 (heat shock protein family A (Hsp70) member 5)
- DHFR (dihydrofolate reductase)
- GLIS3 (GLIS family zinc finger 3)
- CANX (calnexin)
- SFTPA2 (surfactant protein A2)
- ENO1 (enolase 1)
- MACF1 (microtubule actin crosslinking factor 1)
- APP (amyloid beta precursor protein)
- LOXL2 (lysyl oxidase like 2)
- AGAP1 (ArfGAP with GTPase domain, ankyrin repeat and PH domain 1)
- ASXL1 (ASXL transcriptional regulator 1)
- FAM20C (FAM20C golgi associated secretory pathway kinase)
- USP9X (ubiquitin specific peptidase 9 X-linked)
- CEP250 (centrosomal protein 250)
- UGCG (UDP-glucose ceramide glucosyltransferase)
- HLA-C (major histocompatibility complex, class I, C)
- PHF3 (PHD finger protein 3)
- INHBA (inhibin subunit beta A)
- HLA-E (major histocompatibility complex, class I, E)
- SLC2A1 (solute carrier family 2 member 1)
- CTNND1 (catenin delta 1)
- LDHA (lactate dehydrogenase A)
- OGA (O-GlcNAcase)
- P4HA1 (prolyl 4-hydroxylase subunit alpha 1)
- PPP1R15A (protein phosphatase 1 regulatory subunit 15A)
- SUPT3H (SPT3 homolog, SAGA and STAGA complex component)
- SETD5 (SET domain containing 5)
- ZHX2 (zinc fingers and homeoboxes 2)
- FBXO32 (F-box protein 32)
- HMGA1 (high mobility group AT-hook 1)
- CALR (calreticulin)
- SDK1 (sidekick cell adhesion molecule 1)
- CAVIN1 (caveolae associated protein 1)
- PFKP (phosphofructokinase, platelet)
- PTPRF (protein tyrosine phosphatase receptor type F)
- GNAS (GNAS complex locus)
- DST (dystonin)
- UBE2E2 (ubiquitin conjugating enzyme E2 E2)
- MYOF (myoferlin)
- AKT3 (AKT serine/threonine kinase 3)
- LMNA (lamin A/C)
- BNIP3 (BCL2 interacting protein 3)
- COL5A1 (collagen type V alpha 1 chain)
- ARL6IP1 (ARL6 interacting reticulophagy regulator 1)
- NAP1L1 (nucleosome assembly protein 1 like 1)
- ZMYND8 (zinc finger MYND-type containing 8)
- RPL3 (ribosomal protein L3)
- DIAPH2 (diaphanous related formin 2)
- SPDYA (speedy/RINGO cell cycle regulator family member A)
- BNC2 (basonuclin zinc finger protein 2)
- ANKHD1 (ankyrin repeat and KH domain containing 1)
- CCBE1 (collagen and calcium binding EGF domains 1)
- NPM1 (nucleophosmin 1)
- MLPH (melanophilin)
- DLG1 (discs large MAGUK scaffold protein 1)
- LPP (LIM domain containing preferred translocation partner in lipoma)
- PFKFB3 (6-phosphofructo-2-kinase/fructose-2,6-biphosphatase 3)
- RAI14 (retinoic acid induced 14)
- PCBP3 (poly(rC) binding protein 3)
- OSBPL8 (oxysterol binding protein like 8)
- UBR4 (ubiquitin protein ligase E3 component n-recognin 4)
- PHF21A (PHD finger protein 21A)
- ASAP1 (ArfGAP with SH3 domain, ankyrin repeat and PH domain 1)
- AFDN (afadin, adherens junction formation factor)
- CD164 (CD164 molecule)
- SERPINE1 (serpin family E member 1)
- DDIT4 (DNA damage inducible transcript 4)
- PPARD (peroxisome proliferator activated receptor delta)
- ATP13A3 (ATPase 13A3)
- STC2 (stanniocalcin 2)

Decreased expression (100):
- GAPDH (glyceraldehyde-3-phosphate dehydrogenase)
- DCBLD2 (discoidin, CUB and LCCL domain containing 2)
- CD44 (CD44 molecule (IN blood group))
- NAMPT (nicotinamide phosphoribosyltransferase)
- RPS6 (ribosomal protein S6)
- STAT1 (signal transducer and activator of transcription 1)
- HLA-B (major histocompatibility complex, class I, B)
- MT2A (metallothionein 2A)
- BICC1 (BicC family RNA binding protein 1)
- CCNL1 (cyclin L1)
- RPS2 (ribosomal protein S2)
- FTL (ferritin light chain)
- IL1RAPL1 (interleukin 1 receptor accessory protein like 1)
- SPARC (secreted protein acidic and cysteine rich)
- KYNU (kynureninase)
- CDCP1 (CUB domain containing protein 1)
- IFIT3 (interferon induced protein with tetratricopeptide repeats 3)
- HSP90AA1 (heat shock protein 90 alpha family class A member 1)
- ATP2B1 (ATPase plasma membrane Ca2+ transporting 1)
- KTN1 (kinectin 1)
- RPL9 (ribosomal protein L9)
- B2M (beta-2-microglobulin)
- PLSCR1 (phospholipid scramblase 1)
- RTN4 (reticulon 4)
- MSN (moesin)
- IFIT2 (interferon induced protein with tetratricopeptide repeats 2)
- P4HB (prolyl 4-hydroxylase subunit beta)
- DUSP5 (dual specificity phosphatase 5)
- TPM1 (tropomyosin 1)
- RPLP1 (ribosomal protein lateral stalk subunit P1)
- TAPBP (TAP binding protein)
- RIGI (RNA sensor RIG-I)
- DSTN (destrin, actin depolymerizing factor)
- VMP1 (vacuole membrane protein 1)
- RPS19 (ribosomal protein S19)
- ITGA2 (integrin subunit alpha 2)
- ELL2 (elongation factor for RNA polymerase II 2)
- TRA2A (transformer 2 alpha homolog)
- SYAP1 (synapse associated protein 1)
- SPAG9 (sperm associated antigen 9)
- DDX60L (DExD/H-box 60 like)
- BPTF (bromodomain PHD finger transcription factor)
- FMN1 (formin 1)
- ARF4 (ARF GTPase 4)
- ITGB1 (integrin subunit beta 1)
- TGFBI (transforming growth factor beta induced)
- MX1 (MX dynamin like GTPase 1)
- PDE4D (phosphodiesterase 4D)
- FNDC3B (fibronectin type III domain containing 3B)
- PDIA3 (protein disulfide isomerase family A member 3)
- ZC3HAV1 (zinc finger CCCH-type containing, antiviral 1)
- PMP22 (peripheral myelin protein 22)
- LAMP2 (lysosome associated membrane protein 2)
- RPLP2 (ribosomal protein lateral stalk subunit P2)
- CTSD (cathepsin D)
- ACTG1 (actin gamma 1)
- PABPC1 (poly(A) binding protein cytoplasmic 1)
- HSPA8 (heat shock protein family A (Hsp70) member 8)
- ACTR2 (actin related protein 2)
- NUCKS1 (nuclear casein kinase and cyclin dependent kinase substrate 1)
- TBK1 (TANK binding kinase 1)
- TXNRD1 (thioredoxin reductase 1)
- EGR1 (early growth response 1)
- NCOA7 (nuclear receptor coactivator 7)
- SEC24A (SEC24 homolog A, COPII component)
- NABP1 (nucleic acid binding protein 1)
- RPL39 (ribosomal protein L39)
- CTNNB1 (catenin beta 1)
- VDAC1 (voltage dependent anion channel 1)
- RPLP0 (ribosomal protein lateral stalk subunit P0)
- RPL7A (ribosomal protein L7a)
- MKI67 (marker of proliferation Ki-67)
- RPL7 (ribosomal protein L7)
- RPS8 (ribosomal protein S8)
- BIRC2 (baculoviral IAP repeat containing 2)
- PHLDB2 (pleckstrin homology like domain family B member 2)
- PSD3 (pleckstrin and Sec7 domain containing 3)
- PFN1 (profilin 1)
- IMMP2L (inner mitochondrial membrane peptidase subunit 2)
- NT5E (5'-nucleotidase ecto)
- EIF2AK2 (eukaryotic translation initiation factor 2 alpha kinase 2)
- SAMHD1 (SAM and HD domain containing deoxynucleoside triphosphate triphosphohydrolase 1)
- RPS10 (ribosomal protein S10)
- RPL27A (ribosomal protein L27a)
- RPL8 (ribosomal protein L8)
- SLC38A2 (solute carrier family 38 member 2)
- ASTN2 (astrotactin 2)
- MAML2 (mastermind like transcriptional coactivator 2)
- RPS25 (ribosomal protein S25)
- PCLO (piccolo presynaptic cytomatrix protein)
- UBC (ubiquitin C)
- RPL21 (ribosomal protein L21)
- RPL19 (ribosomal protein L19)
- PALLD (palladin, cytoskeletal associated protein)
- SCFD1 (sec1 family domain containing 1)
- RPS21 (ribosomal protein S21)
- CALD1 (caldesmon 1)
- TEAD1 (TEA domain transcription factor 1)
- RPL36A (ribosomal protein L36a)
- ITFG1 (integrin alpha FG-GAP repeat containing 1)
